# LJP006 MDAMB231 3H-AS-605240-3.33

Organism: Homo sapiens
Source: Enrichr library LINCS L1000 Chem Pert
Set type: genes differentially expressed after treatment with a drug or compound
Resource: https://clue.io/

Up-regulated or higher (55):
- ACKR3 (atypical chemokine receptor 3)
- ACTA2 (actin alpha 2, smooth muscle)
- AKR1B10 (aldo-keto reductase family 1 member B10)
- AKR1C3 (aldo-keto reductase family 1 member C3)
- ARPP19 (cAMP regulated phosphoprotein 19)
- ASS1 (argininosuccinate synthase 1)
- BTK (Bruton tyrosine kinase)
- C1QB (complement C1q B chain)
- CDC25B (cell division cycle 25B)
- CELF2 (CUGBP Elav-like family member 2)
- CKB (creatine kinase B)
- CLU (clusterin)
- COL5A1 (collagen type V alpha 1 chain)
- CRYAB (crystallin alpha B)
- DAPK1 (death associated protein kinase 1)
- DEPP1 (DEPP autophagy regulator 1)
- DMD (dystrophin)
- DST (dystonin)
- ENPP2 (ectonucleotide pyrophosphatase/phosphodiesterase 2)
- FGFR4 (fibroblast growth factor receptor 4)
- GAA (alpha glucosidase)
- GAS1 (growth arrest specific 1)
- GPX2 (glutathione peroxidase 2)
- GPX3 (glutathione peroxidase 3)
- HBB (hemoglobin subunit beta)
- HILPDA (hypoxia inducible lipid droplet associated)
- HOPX (HOP homeobox)
- IFI27 (interferon alpha inducible protein 27)
- IGFBP2 (insulin like growth factor binding protein 2)
- IGFBP5 (insulin like growth factor binding protein 5)
- IGKV1-5 (immunoglobulin kappa variable 1-5)
- IGKV4-1 (immunoglobulin kappa variable 4-1)
- IRF4 (interferon regulatory factor 4)
- ISLR (immunoglobulin superfamily containing leucine rich repeat)
- KIT (KIT proto-oncogene, receptor tyrosine kinase)
- MGP (matrix Gla protein)
- NEB (nebulin)
- NLRP2 (NLR family pyrin domain containing 2)
- NRCAM (neuronal cell adhesion molecule)
- NUPR1 (nuclear protein 1, transcriptional regulator)
- PI3 (peptidase inhibitor 3)
- PIK3C2B (phosphatidylinositol-4-phosphate 3-kinase catalytic subunit type 2 beta)
- PLA2G2A (phospholipase A2 group IIA)
- RHOQ (ras homolog family member Q)
- RNF144A (ring finger protein 144A)
- SATB1 (SATB homeobox 1)
- SELENOP (selenoprotein P)
- SERPINB3 (serpin family B member 3)
- SERPINB4 (serpin family B member 4)
- SPARCL1 (SPARC like 1)
- SPP1 (secreted phosphoprotein 1)
- SPRR1A (small proline rich protein 1A)
- TAGLN (transgelin)
- TMEM176A (transmembrane protein 176A)
- TRIM16 (tripartite motif containing 16)

Down-regulated or lower (48):
ESR1, TACSTD2, LEF1, NT5E, ADRB2, FN1, LTF, SRPX, MYC, PHLDA2, IGFBP7, F2RL1, HMGA1, DUSP6, IL7R, STEAP1, CXCR4, CDCA4, ODC1, TGFBI, SDC4, DKK1, PLAT, STC2, IRS2,
PHLDA1, DUSP4, STX1A, TFPI2, EFNB2, GALNT3, FOSL1, ZFP36L1, EPCAM, NKX3-1, IER3, TGFBR2, STC1, PPP3CA, AZGP1, SPRY2, SLC38A1, PRDX2, AREG, ITGA6, MS4A3, PMAIP1, S100P
